Organism: Homo sapiens
Source: Harmonizome dataset Tahoe Therapeutics Tahoe 100M Perturbation Atlas
Set type: drug perturbation
Association: gene-drug perturbation associations by differential expression of gene following drug perturbation
Measurement: gene expression by RNA-seq

Increased expression (100):
- TRIO (trio Rho guanine nucleotide exchange factor)
- FNDC3B (fibronectin type III domain containing 3B)
- HNRNPU (heterogeneous nuclear ribonucleoprotein U)
- RBM25 (RNA binding motif protein 25)
- PKM (pyruvate kinase M1/2)
- ATP13A3 (ATPase 13A3)
- VIM (vimentin)
- MED13 (mediator complex subunit 13)
- B2M (beta-2-microglobulin)
- RBM39 (RNA binding motif protein 39)
- SLC2A3 (solute carrier family 2 member 3)
- CD44 (CD44 molecule (IN blood group))
- TPI1 (triosephosphate isomerase 1)
- ASH1L (ASH1 like histone lysine methyltransferase)
- NUCKS1 (nuclear casein kinase and cyclin dependent kinase substrate 1)
- ERC2 (ELKS/RAB6-interacting/CAST family member 2)
- RPS13 (ribosomal protein S13)
- NR3C1 (nuclear receptor subfamily 3 group C member 1)
- RSRC1 (arginine and serine rich coiled-coil 1)
- PNISR (PNN interacting serine and arginine rich protein)
- UQCRB (ubiquinol-cytochrome c reductase binding protein)
- LARP1 (La ribonucleoprotein 1, translational regulator)
- HDAC9 (histone deacetylase 9)
- TBK1 (TANK binding kinase 1)
- RPL23 (ribosomal protein L23)
- ANXA1 (annexin A1)
- EXOC6B (exocyst complex component 6B)
- ISG15 (ISG15 ubiquitin like modifier)
- TAF1D (TATA-box binding protein associated factor, RNA polymerase I subunit D)
- RPL35A (ribosomal protein L35a)
- RUNX1 (RUNX family transcription factor 1)
- DERA (deoxyribose-phosphate aldolase)
- FAF1 (Fas associated factor 1)
- HSP90AA1 (heat shock protein 90 alpha family class A member 1)
- ANKRD28 (ankyrin repeat domain 28)
- IGF2BP2 (insulin like growth factor 2 mRNA binding protein 2)
- EMP1 (epithelial membrane protein 1)
- TMEM87A (transmembrane protein 87A)
- SVIL (supervillin)
- DDX5 (DEAD-box helicase 5)
- MAP4K4 (mitogen-activated protein kinase kinase kinase kinase 4)
- ITGB1 (integrin subunit beta 1)
- MIS18BP1 (MIS18 binding protein 1)
- BCLAF1 (BCL2 associated transcription factor 1)
- MAP3K2 (mitogen-activated protein kinase kinase kinase 2)
- NSD1 (nuclear receptor binding SET domain protein 1)
- IFIT2 (interferon induced protein with tetratricopeptide repeats 2)
- BRWD1 (bromodomain and WD repeat domain containing 1)
- PPP6R3 (protein phosphatase 6 regulatory subunit 3)
- DNAJC1 (DnaJ heat shock protein family (Hsp40) member C1)
- HLA-A (major histocompatibility complex, class I, A)
- SYNGAP1 (synaptic Ras GTPase activating protein 1)
- SPOCK1 (SPARC (osteonectin), cwcv and kazal like domains proteoglycan 1)
- SENP6 (SUMO specific peptidase 6)
- SEPTIN9 (septin 9)
- NUP153 (nucleoporin 153)
- NT5E (5'-nucleotidase ecto)
- PHC3 (polyhomeotic homolog 3)
- CLASP2 (cytoplasmic linker associated protein 2)
- RAB31 (RAB31, member RAS oncogene family)
- TLK1 (tousled like kinase 1)
- EVI5 (ecotropic viral integration site 5)
- LOC102724023 (glutamine amidotransferase class 1 domain containing 3B)
- SON (SON DNA and RNA binding protein)
- ARHGEF12 (Rho guanine nucleotide exchange factor 12)
- RALGAPA2 (Ral GTPase activating protein catalytic subunit alpha 2)
- ASAP1 (ArfGAP with SH3 domain, ankyrin repeat and PH domain 1)
- LRRFIP1 (LRR binding FLII interacting protein 1)
- NEK7 (NIMA related kinase 7)
- ANGPTL4 (angiopoietin like 4)
- BCAS3 (BCAS3 microtubule associated cell migration factor)
- CTNND1 (catenin delta 1)
- ZBTB20 (zinc finger and BTB domain containing 20)
- DTNA (dystrobrevin alpha)
- PARP8 (poly(ADP-ribose) polymerase family member 8)
- CDC42BPA (CDC42 binding protein kinase alpha)
- FCHSD2 (FCH and double SH3 domains 2)
- RPL11 (ribosomal protein L11)
- ATF7IP (activating transcription factor 7 interacting protein)
- ITCH (itchy E3 ubiquitin protein ligase)
- SMURF2 (SMAD specific E3 ubiquitin protein ligase 2)
- HNRNPH1 (heterogeneous nuclear ribonucleoprotein H1)
- HLA-B (major histocompatibility complex, class I, B)
- RCOR1 (REST corepressor 1)
- TBC1D5 (TBC1 domain family member 5)
- ITSN2 (intersectin 2)
- RPLP2 (ribosomal protein lateral stalk subunit P2)
- EIF4G2 (eukaryotic translation initiation factor 4 gamma 2)
- YWHAE (tyrosine 3-monooxygenase/tryptophan 5-monooxygenase activation protein epsilon)
- PEAK1 (pseudopodium enriched atypical kinase 1)
- BARD1 (BRCA1 associated RING domain 1)
- SPATS2L (spermatogenesis associated serine rich 2 like)
- NAMPT (nicotinamide phosphoribosyltransferase)
- MKI67 (marker of proliferation Ki-67)
- ETV6 (ETS variant transcription factor 6)
- RHOBTB3 (Rho related BTB domain containing 3)
- ZNF207 (zinc finger protein 207)
- IL6ST (interleukin 6 cytokine family signal transducer)
- RAD51B (RAD51 paralog B)
- RPL9 (ribosomal protein L9)

Decreased expression (100):
- HSP90B1 (heat shock protein 90 beta family member 1)
- HSPA5 (heat shock protein family A (Hsp70) member 5)
- KCNMA1 (potassium calcium-activated channel subfamily M alpha 1)
- INTS6 (integrator complex subunit 6)
- HMGA2 (high mobility group AT-hook 2)
- TM4SF1 (transmembrane 4 L six family member 1)
- MYOF (myoferlin)
- ERRFI1 (ERBB receptor feedback inhibitor 1)
- MAP1B (microtubule associated protein 1B)
- NEDD4 (NEDD4 E3 ubiquitin protein ligase)
- ARFGEF3 (ARFGEF family member 3)
- GPC6 (glypican 6)
- ACTG1 (actin gamma 1)
- ASPH (aspartate beta-hydroxylase)
- THSD4 (thrombospondin type 1 domain containing 4)
- BZW1 (basic leucine zipper and W2 domains 1)
- RAI14 (retinoic acid induced 14)
- SDC4 (syndecan 4)
- PGK1 (phosphoglycerate kinase 1)
- GAPDH (glyceraldehyde-3-phosphate dehydrogenase)
- CALU (calumenin)
- PRELID2 (PRELI domain containing 2)
- SPDYA (speedy/RINGO cell cycle regulator family member A)
- ZSWIM6 (zinc finger SWIM-type containing 6)
- PTMA (prothymosin alpha)
- ARHGAP5 (Rho GTPase activating protein 5)
- MACF1 (microtubule actin crosslinking factor 1)
- SEMA4B (semaphorin 4B)
- PPFIA1 (PPFI scaffold protein A1)
- GOLGB1 (golgin B1)
- NDRG1 (N-myc downstream regulated 1)
- ATP1B3 (ATPase Na+/K+ transporting subunit beta 3)
- TMEM263 (transmembrane protein 263)
- BIRC6 (baculoviral IAP repeat containing 6)
- ZBTB35 (zinc finger and BTB domain containing 35)
- FLNA (filamin A)
- CANX (calnexin)
- AHNAK (AHNAK nucleoprotein)
- NR4A3 (nuclear receptor subfamily 4 group A member 3)
- PICALM (phosphatidylinositol binding clathrin assembly protein)
- GNAS (GNAS complex locus)
- TMEM123 (transmembrane protein 123)
- ATXN1 (ataxin 1)
- SMAD2 (SMAD family member 2)
- P4HB (prolyl 4-hydroxylase subunit beta)
- PODXL (podocalyxin like)
- TAF15 (TATA-box binding protein associated factor 15)
- YBX1 (Y-box binding protein 1)
- SOD2 (superoxide dismutase 2)
- HSPA9 (heat shock protein family A (Hsp70) member 9)
- HM13 (histocompatibility minor 13)
- FLNB (filamin B)
- SLC25A37 (solute carrier family 25 member 37)
- MTHFD1L (methylenetetrahydrofolate dehydrogenase (NADP+ dependent) 1 like)
- MCL1 (MCL1 apoptosis regulator, BCL2 family member)
- FBXO11 (F-box protein 11)
- ACTR2 (actin related protein 2)
- MICAL2 (microtubule associated monooxygenase, calponin and LIM domain containing 2)
- ADIPOR2 (adiponectin receptor 2)
- MDGA2 (MAM domain containing glycosylphosphatidylinositol anchor 2)
- GPATCH2L (G-patch domain containing 2 like)
- GOLGA3 (golgin A3)
- TMEM158 (transmembrane protein 158)
- JARID2 (jumonji and AT-rich interaction domain containing 2)
- ZBTB1 (zinc finger and BTB domain containing 1)
- RRBP1 (ribosome binding protein 1)
- SLC38A2 (solute carrier family 38 member 2)
- TIMP2 (TIMP metallopeptidase inhibitor 2)
- SETX (senataxin)
- TGFB1 (transforming growth factor beta 1)
- NCEH1 (neutral cholesterol ester hydrolase 1)
- FN1 (fibronectin 1)
- AHNAK2 (AHNAK nucleoprotein 2)
- TRIP12 (thyroid hormone receptor interactor 12)
- SEL1L (SEL1L adaptor subunit of SYVN1 ubiquitin ligase)
- COPB1 (coat protein complex I subunit beta 1)
- ITPR2 (inositol 1,4,5-trisphosphate receptor type 2)
- MBTD1 (mbt domain containing 1)
- PTPRK (protein tyrosine phosphatase receptor type K)
- ARID1B (AT-rich interaction domain 1B)
- ABTB2 (ankyrin repeat and BTB domain containing 2)
- LRPPRC (leucine rich pentatricopeptide repeat containing)
- MYO10 (myosin X)
- ACER3 (alkaline ceramidase 3)
- BIRC3 (baculoviral IAP repeat containing 3)
- CNNM2 (cyclin and CBS domain divalent metal cation transport mediator 2)
- FAM114A1 (family with sequence similarity 114 member A1)
- EIF2AK1 (eukaryotic translation initiation factor 2 alpha kinase 1)
- ABR (ABR activator of RhoGEF and GTPase)
- RAB1A (RAB1A, member RAS oncogene family)
- USP15 (ubiquitin specific peptidase 15)
- COG6 (component of oligomeric golgi complex 6)
- ELF2 (E74 like ETS transcription factor 2)
- APBB2 (amyloid beta precursor protein binding family B member 2)
- PRH1 (proline rich protein HaeIII subfamily 1)
- PATJ (PATJ crumbs cell polarity complex component)
- PDIA4 (protein disulfide isomerase family A member 4)
- FAM177A1 (family with sequence similarity 177 member A1)
- PCNP (PEST proteolytic signal containing nuclear protein)
- ARHGAP32 (Rho GTPase activating protein 32)

Gene list: Pemigatinib_SW 1271
Pemigatinib perturbation in SW 1271 cell line (Tahoe Therapeutics)
